7d CPA
Rattus norvegicus, Enrichr library TG GATES 2020

Set type: genes differentially expressed in rat or human cells and tissues after a compound
Resource: https://toxico.nibiohn.go.jp/english/

Genes (221):
Irf1, Pdp2, Cyba, Ccr5, Pycard, Nupr1, Napsa, Aif1, Csnk1d, Laptm5, Kif22, Il1a, Fgl2, Edc3, Gmnn, Gzma, Cd83, Fam204a, Tle1, Lox, Pbk, RT1-Db1, Mki67, Fcmr, C2h1orf162,
Mad2l1, Cd37, Iqgap1, Anxa3, Fcna, Cd74, Nfil3, Tcf19, Nusap1, Ccnb2, Ripor2, C1qc, Ect2, Cdh11, Cd68, Lmcd1, Rgs10, Spc25, BCL2A1A, Ptpn18, Zfp518a, Dhdds, Clec4a3, Pde4b, Cenpw,
Tnfaip8l2, Atp6ap1l, Itgal, Parpbp, Top2a, Slc34a2, Lsp1, Pmp22, Cxxc1, Ip6k2, Pou6f1, Ppp1r15b, Gbp2, Ctse, Bub1, Pip4k2a, Prc1, Zfp367, Racgap1, Ccnb1, Ube2c, Pak1, Cdca3, Jun, Limd2,
Ccnd1, Mt2, Pip4p2, Tfec, Cdc20, Klf9, Glipr1, Ap1s2, Satb1, Tspo, Cdk1, Sik1, Rac2, Dlgap5, Esco2, Smc4, Rnf152, Smc2, Nqo1, Zfp189, Evi2b, Apol7b-ps1, Fcer1g, Hopx, Slc25a25,
Tnfaip8, Flii, Coro1a, Lcp2, Arhgap30, Edem1, Hbb-b1, Arhgap11a, Eif4e3, Clec9a, Sash3, Tacc3, Lpin1, Cnksr3, Gck, Gpr68, Tifab, Rgs5, Cdc42ep4, Etfbkmt, Cdc25b, Ttc28, C1qa, Ccl6, Tyrobp,
Plekha3, Greb1l, Zfp354a, Prmt2ip, Ctla2a, Csf1r, Epha2, Hyls1, Rsad2, Gcsam, IGHM, Proser2, Hacl1, Cdkn3, Dock10, Klf3, Gngt2, Pttg1, Aurka, Sh3bgrl3, Popdc2, Cd53, Akr1b15, S100a9, Cyp26b1,
Aspm, Mylip, Lcp1, Fyb1, Ly86, Ccl5, Nr1i3, Hmmr, Tent5c, Pclaf, Il2rg, Ptprc, Msantd2, Slc15a3, Wipf1, Ajuba, Rasgef1b, Usp2, Il6r, Hcst, Nr0b2, Tp53inp1, Eeig2, Prkcb, Ppp1r9b,
Ednra, Il1b, Clec4a2, Trim59, Cish, Art2b, Il7r, Ccna2, Coxfa4l3, Sardh, Id2, Nuf2, Fcgr3a, Hck, Shcbp1, Pld4, Ppp1r3b, Noct, Tspan13, ZFP750, Igll2, Samd9l2, RT1-Ba, Cd5l, Fxyd2,
Bambi, Kif20a, Pla2g4a, Ttk, Lpxn, Kif20b, Pfkp, Igsf6, Ptgs1, Mocos, Jchain, Thoc5, LOC500013, Polg2, RT1-Da, Alas2, Naaa, Mcm6, Rcsd1, Knstrn, Plk4
